Organism: Rattus norvegicus
Source: Enrichr library DrugMatrix
Set type: genes differentially expressed in rat or human cells and tissues after a compound
Resource: https://ntp.niehs.nih.gov/drugmatrix/

Up-regulated or higher (304):
Fetub, Fcgrt, Orm1, Rnf10, Rps6, Laptm4b, Slc22a18, Rbis, Gsap, Apoa1, Rbp1, Cpb2, Acadvl, Clu, Slc4a4, Pdia3, Arg1, Asgr1, Scarb1, Pnpla2, Rraga, Cul3, Stat3, Nudt21, Net1,
Slc44a4, Akr1a1, Cdh1, Upb1, Ubl3, Fuca1, Pemt, Cdc50b, Vegfa, F5, Phb2, Etf1, Egln1, Gc, Col18a1, Atp5mf, Mrpl41, Depp1, Rps3a, Sptbn1, Rack1, Plbd2, Ube2b, Pcolce, Nomo1,
Pum3, Cpt1a, Nipsnap1, Son, Aadat, UGT1A6, Tmed10, Cisd1, Msmo1, Mrpl17, Slc38a4, Agt, Rpl29, Trim3, Gys2, Tmed9, Gtf2b, LOC366772, Sar1b, Tm4sf4, Plrg1, Tspan12, Tfrc, Stap2, Pgcka1,
Cd302, Pck1, Snrpel1, Itpa, Vmp1, Lamtor2, Sephs2, Pkig, Cisd3, Manf, Rps20, Timm17a, Icam1, Serpina10, Ndufb7, Smpd1, Alas1, Nme2, Hsd17b6, Vtn, C13h1orf115, Gadd45a, Tomm22, Snw1, Isyna1,
Fh, Srsf5, Plpbp, Tnfrsf1a, Fndc3b, Atp1b1, Cpn1, Fcna, Sec22b, Eef1b2, Rps8, Tmem38b, Mrpl43, Cib1, Srm, Ctsl, Hnrnpk, Ndufa3, Atp5mc3, Etnk1, Tnfrsf9, Tgm2, Vdac2, Thtpa, Cdc50a,
Rpl23, Fkbp11, Bpnt1, Atp5f1a, Sorbs2, Proc, Lcn2, Plpp5, Tgoln2, Trappc13, C9, Serpina3n, Slc38a2, Rps19, Polg2, Asic4, Mogs, Ccl22, Itih3, Lamp1, Mtarc2, Rpl39, Mfsd2a, Ndufa5, C1qb,
Akap4, Timm23, S100a9, Tat, Prkd3, Fkbp5, Ndufb11, Marchf6, Rpl21, Serp1, Havcr1, Snx5, Lurap1l, Sorbs1, Jak3, Rab17, Jagn1, Zeb1, Uqcrh, Dynll1, Irak1, Klkb1, Aspg, Cxcl1, Fth1,
Eif3h, Cxxc5, Sub1, Rcl1, Hmox1, Gda, Timm10, C4bpb, RGD1561181, Cpne8, Prkar2a, Reep6, Pla1a, Ndufb5, Polr2i, Mrps7, Pcsk6, Tmem176a, Rps17, Sdf2l1, Cnot8, Itih4, Nedd4, Slc22a7, Smad5,
Paox, F10, Kdelr2, Sec11c, Rbbp7, Nsun2, Tmem97, Pdia5, Nupr1, Cdv3l1, Mknk1, Psmc1, Sult1a1, A2m, Timm8a1, Rps5, Tpt1, Prodh1, Glul, C4bpa, Eif4a1, Enc1, Glmp, Mat1a, Cyp7a1,
Serpina11, C1qc, Afg3l2, Rpl12, Nob1, Igfbp2, Ece1, Slc38a3, LOC679725, Hspa8, Lrpprc, Retreg1, Sds, Ube2g2, Shb, Creld2, C2, Dnajc3, Zfp36, Uba2, Galnt2, Apcs, Adamts1, Nrbp2, Slc40a1,
Yars1, Fgb, Sumo3, Rpl32, Rnd2, Pts, Sod2, Cfi, Ammecr1l, Kgd4, Serping1, Kcna2, Rps15, Tmem256, Nudt4, Os9, C1qbp, Dcn, Prelid1, Rpl6, Rps10, Mrps12, Minpp1, Fam237a, Eif5,
Cp, Serpina7, Rapgef4, Btg2, Churc1, Mrps35, Pacc1, Emc3, Gabarap, Pgam1, Ybx3, Adamtsl4, Srd5a2, HIAT1, Myadm, Urah, Sts, Npc2, Rps11, Tmed7, Zfand6, Nqo1, Cyp1a2, Ssr2, Fmo5,
Bsg, Rbbp6, C3, Lbp

Down-regulated or lower (296):
Mgst1, Cxcl9, Ca3, Akr7a3, Slpi, Gclc, Alb, Pcyt2, Cyp2e1, Lman1, Gclm, Bcap31, Avpr1a, Hmga2, Acadl, Mtarc1, Snx3, Akr1d1, Acaa2, Cyp2a2, Isca2, Nr1h4, Il6st, Gjb1, Ndufb10,
Pigr, Plg, Slc2a2, Ftcd, Enpp1, Hmgn1, Nfe2l2, Pklr, Cops9, Insig2, Pebp1, Gckr, Tacr1, Chka, Enpp2, Hspa5, Adh1c, C17h6orf62-ps1, Pmpca, Abcc6, Cdo1, Hand1, Tmem53, Ugp2, Osgin1,
Ptgr1, Inhbe, Nrep, Csad, Rarres2, Cxcl12, Ubqln1, Cept1, Cox5a, Dcxr, Ppa1, Perp, Slc10a1, Mif, Cyp3a23-3a1, Sult2a1, Alad, Hsd17b10, Baat, Nit2, Taldo1, Cyp3a18, Sert1, Btbd2, Hprt1,
Ces1c, Nlgn2, Pecr, Pon1, Cmbl, Akr1c14, Adhfe1, Arhgef19, Ei24, Sc5d, Amacr, Popdc2, Ces1e, Hsd3b7, Gdi2, Cyp2f4, Stac3, Dhtkd1, Ankrd46, Nfib, Acads, Smim14, Dmgdh, Cyp2c22, Fah,
Cyp2c11, G0s2, R3hdm2, Wfdc2, Cd74, Pnrc1, Comt, Zfyve21, Acox1, Aldh3a2, Dpys, Nsdhl, Rnf5, Selenop, Tmbim6, Pdk2, Acadm, Cebpa, Fbp1, Tent2, Canx, Gnmt, LOC100910973, Cdip1, Creg1,
Echs1, Clpx, Sigmar1, Uqcrc2, G6pc1, Tram1, Rcbtb2, Apoe, Ctdsp1, Ivd, Ahcy, Csrp1, Abcc2, Hal, Prdx4, Pnp, Apoc1, Cpq, Otc, Anpep, Hoga1, Aadac, Bkgd, Anp32a, Slc22a1,
Mpc1, Gsta2, Sccpdh, Adh4, Txn1, Dstn, Wbp2, Fmo3, Lipc, Pls3, Inmt, Ethe1, Ephx1, Dgat2, Fmo1, Gpat4, Stmp1, Hibadh, Gstm1, Gsta3, Adora3, Ang, Gls2, Pon2, Ak3, Serpina3c,
Maob, Tsku, Adtrp, Aox1, Papss2, Pbld1, Lcat, Ndfip1, Sparc, Adi1, Hsd17b2, St3gal6, Gucy1b2, Gamt, Fabp1, Psme2, Khk, Hao2, Nnt, Dpp4, Hadh, Suclg1, Serpind1, Asgr2, Fads2,
Fads1, Abhd14b, Slc19a2, Ddc, Ldhal1, Igfbp3, Apoa5, Mst1, Sult1e1, Me1, Adipor2, Dpyd, Abat, Atosa, LOC100125365, Cyp2c6, Acsl1, Nme3, Dio1, Acly, Cth, Mgat4b, Cldn3, Ppp4r3a, P4hb,
Gk, Lactb2, Pgrmc2, Hacl1, Shmt2, Ldha, Crot, Tubb4b, Cd14, Retsat, Pgk1, Rida, Pgrmc1, Sdhb, Slc46a1, Selenbp1, Ehhadh, Ccl6, Map2k5, Cela1, Slco2b1, Rdh16, Cavin3, Apoa2, Agxt2,
Prdx1, Ctsc, Pttg1ip, Cyp4f6, Kynu, Gstt3, Vkorc1, Slco1a1, Scp2, Rnase4, Ebpl, Gbe1, Glod5, Psma4, Use1, Nt5e, Acox2, Tmem14c, Grhpr, Ugt2b15, Slc66a2, Dhrs3, Spp2, Zfp36l1, Ppp1r3c,
Atp5pb, RT1-Da, Slc7a9, Pkdcc, Tst, Pabir1, Macrod1, Cmpk1, Hsd17b12, Cd1d1, Cyb5a, Selenow, Tmem205, Fasn, Znrf1, Crem, Slc27a2, Sod1, SULT1C1, Psmb9

Gene list: Roflumilast-17 mg/kg in CMC-Rat-Liver-4d
